# BRD-K04546108_JAK3 Inhibitor VI_HCC515_24.0_h_10.0_um

Organism: Homo sapiens
Source: Harmonizome dataset LINCS L1000 CMAP Signatures of Differentially Expressed Genes for Small Molecules
Set type: small molecule perturbation
Association: gene-small molecule associations by differential expression of gene following small molecule perturbation
Measurement: gene expression by L1000 assay

Increased expression (127):
1060P11.3, ACKR3, AQP1, ARHGAP29, ATF3, AZGP1, BIRC3, BLNK, BMP2, BTG3, CASP7, CAV1, CAVIN1, CCL20, CCND1, CD36, CD9, CEBPG, CES1, CLDN1, CSGALNACT2, CTSE, DHRS7, DLGAP4, DLST,
DUSP5, DUSP8, EGR1, EIF5A, EMP3, EZR, F2RL1, FHL1, FILIP1L, FLNA, FOSB, GAB2, GCH1, GPR183, GPX3, GUCY1A1, H1-2, HBB, HBEGF, HDAC9, HLA-DPA1, HSPA6, HSPB8, ICAM1, IER5,
IFI27, IFI44, IFI6, IFRD1, IGHM, IL10RA, IL13RA2, IRF7, JUN, KLF10, KLF2, KLF6, KLK10, KLK5, KLK7, KLK8, KRT14, KRT16, KRT19, KRT23, KRT5, KRT6A, KRT6B, MEOX2, MGLL,
MICB, MOK, MTERF3, NCF2, NEFL, NR1H2, NUP58, OSER1, P2RX1, PEA15, PELI1, PIK3CD, PLA2G15, PLIN2, PLTP, PMAIP1, PPP1R15A, PRNP, PRPF4, PTGER3, PTGER4, PTHLH, RAI2, RBP1, RELB,
RGCC, RGS2, RHOA, RHOB, RMC1, SDC4, SERPINF1, SFN, SLC43A3, SMIM7, SYBU, TICAM1, TJP2, TSC22D3, TUBB2A, TUBB6, UGCG, UPP1, VNN1, VTCN1, WDR47, WT1, XIST, YWHAH, ZFP36L2,
ZNF410, ZNF589

Decreased expression (218):
ABCC3, ACOT13, ACP6, ACTG2, AGR2, AMDHD2, AQP3, ASCC3, ASPM, ASRGL1, AURKA, B3GNT1, B9D1, BAG1, BASP1, BEX3, BICC1, BIK, BIRC5, BMERB1, BPHL, BRCA1, BUB1, CA12, CADM1,
CALR, CALU, CAST, CCNA2, CCNB2, CDC20, CDC25B, CDC5L, CDCA3, CDH2, CDK1, CDKN3, CENPA, CENPE, CENPF, CEP55, CFI, CHL1, CHN2, CIRBP, CIT, COL18A1, CP, CPD, CPS1,
CSGALNACT1, CXCL12, CYBA, CYP1B1, DECR1, DLGAP5, DNM1, DNPH1, DST, DZIP3, ECI2, EFCAB11, EFEMP1, EFNA1, EIF4B, ELF3, EPHB2, EPN2, ETV1, FBN1, FBXO9, FGA, FGF13, FGFR3, GALE,
GALNT1, GALNT12, GATM, GET1, GMDS, GNG11, GOLGA8A, GOLGA8B, GPR37, GRB14, GSTA4, GTSE1, HADH, HES1, HMGB3, HMMR, HNMT, HPF1, HSD17B8, ID1, IGFBP5, IMPA2, IRS1, ITGB5, ITPR2,
JADE2, KCNJ15, KCNJ2, KCTD3, KIF11, KIF14, KIF20A, KIF23, KIF4A, LAMB1, LANCL1, LIMCH1, LMO2, LOXL2, LUM, LXN, MAP2K6, MARCHF6, MARCKSL1, MEIS3P1, MKI67, MNS1, MRPL40, MRPS16, MRPS33,
MUC1, MUC5B, NCK2, NDUFAF3, NEK2, NID2, NIPSNAP1, NQO1, NTS, NUCKS1, NUDT6, OLFM4, OPHN1, ORAI3, PAAF1, PBK, PCDH9, PCLAF, PCSK1, PDGFD, PDGFRA, PDZRN3, PIGP, PIK3C2B, PIMREG,
PLAAT4, PLK1, PPA2, PPIC, PPM1H, PRC1, PSD3, PSMB8, PSMB9, PTGES, PTP4A1, PTPRD, PTPRN2, PTTG1, PYCR1, QPRT, RAP1GAP, RARRES1, RHOBTB3, RNASE4, RPS11, RPS27L, RPS4Y1, S100P, SCARB1,
SEMA5A, SFRP1, SH3YL1, SIM2, SKIC8, SLC19A2, SLC26A2, SLC2A10, SLC4A4, SMARCA1, SMC4, SORD, SPOCK1, SPP1, SUCLG2, TACC3, TCN1, TFF1, TFF3, TGFBI, TGM2, TM7SF2, TMEM97, TMSB15A, TNS3,
TOP2A, TOX3, TPBG, TPCN1, TPD52L1, TPGS2, TPM2, TPX2, TRAK2, TSPAN8, UBE2S, UCP2, VAV3, VCAN, WNT5A, ZKSCAN1, ZMAT3, ZNF451
